Organism: Homo sapiens
Source: Harmonizome dataset Carcinogenome Chemical Perturbation Carcinogenicity Signatures
Set type: small molecule perturbation
Association: gene-small molecule perturbation associations by differential expression of gene following small molecule perturbation
Measurement: gene expression by L1000 assay

Increased expression (108):
- E2F2 (E2F transcription factor 2)
- CBR3 (carbonyl reductase 3)
- LCN2 (lipocalin 2)
- PLSCR1 (phospholipid scramblase 1)
- TBPL1 (TATA-box binding protein like 1)
- RRS1 (regulator of ribosome synthesis 1)
- CNPY3 (canopy FGF signaling regulator 3)
- IKZF1 (IKAROS family zinc finger 1)
- RNF167 (ring finger protein 167)
- STX1A (syntaxin 1A)
- PAF1 (PAF1 component of Paf1/RNA polymerase II complex)
- RHOA (ras homolog family member A)
- SCYL3 (SCY1 like pseudokinase 3)
- LYRM1 (LYR motif containing 1)
- MAP7D3 (MAP7 domain containing 3)
- AOAH (acyloxyacyl hydrolase)
- AMMECR1 (AMMECR nuclear protein 1)
- TUBB4A (tubulin beta 4A class IVa)
- CGREF1 (cell growth regulator with EF-hand domain 1)
- RNASE2 (ribonuclease A family member 2)
- S100A1 (S100 calcium binding protein A1)
- NSDHL (NAD(P) dependent 3-beta-hydroxysteroid dehydrogenase NSDHL)
- OXSR1 (oxidative stress responsive kinase 1)
- LRP3 (LDL receptor related protein 3)
- RPIA (ribose 5-phosphate isomerase A)
- BCL2L10 (BCL2 like 10)
- NMD3 (NMD3 ribosome export adaptor)
- C1GALT1 (core 1 synthase, glycoprotein-N-acetylgalactosamine 3-beta-galactosyltransferase 1)
- MRPL4 (mitochondrial ribosomal protein L4)
- GMEB1 (glucocorticoid modulatory element binding protein 1)
- FOXH1 (forkhead box H1)
- CZIB (CXXC motif containing zinc binding protein)
- MTMR12 (myotubularin related protein 12)
- WARS2 (tryptophanyl tRNA synthetase 2, mitochondrial)
- HAAO (3-hydroxyanthranilate 3,4-dioxygenase)
- OXCT1 (3-oxoacid CoA-transferase 1)
- B4GALT4 (beta-1,4-galactosyltransferase 4)
- LEFTY2 (left-right determination factor 2)
- PRTN3 (proteinase 3)
- GSTT4 (glutathione S-transferase theta 4)
- GALE (UDP-galactose-4-epimerase)
- SFXN1 (sideroflexin 1)
- BTK (Bruton tyrosine kinase)
- AFG3L2 (AFG3 like matrix AAA peptidase subunit 2)
- RPA3 (replication protein A3)
- ERN2 (endoplasmic reticulum to nucleus signaling 2)
- NFIX (nuclear factor I X)
- CSNK1A1 (casein kinase 1 alpha 1)
- PDE1B (phosphodiesterase 1B)
- AXIN1 (axin 1)
- ALPG (alkaline phosphatase, germ cell)
- FAM107A (family with sequence similarity 107 member A)
- YIPF5 (Yip1 domain family member 5)
- CENPS-CORT (CENPS-CORT readthrough)
- PTCH2 (patched 2)
- RUNX3 (RUNX family transcription factor 3)
- DNAL4 (dynein axonemal light chain 4)
- GPD1 (glycerol-3-phosphate dehydrogenase 1)
- RBBP4 (RB binding protein 4, chromatin remodeling factor)
- PHYHIP (phytanoyl-CoA 2-hydroxylase interacting protein)
- NLRX1 (NLR family member X1)
- FBXL5 (F-box and leucine rich repeat protein 5)
- RETN (resistin)
- THEMIS2 (thymocyte selection associated family member 2)
- UFM1 (ubiquitin fold modifier 1)
- SLC4A3 (solute carrier family 4 member 3)
- G0S2 (G0/G1 switch 2)
- UTF1 (undifferentiated embryonic cell transcription factor 1)
- RRM1 (ribonucleotide reductase catalytic subunit M1)
- MSTO1 (misato mitochondrial distribution and morphology regulator 1)
- SLN (sarcolipin)
- MANF (mesencephalic astrocyte derived neurotrophic factor)
- TNFRSF14 (TNF receptor superfamily member 14)
- APOO (apolipoprotein O)
- RPL10L (ribosomal protein L10 like)
- TOMM22 (translocase of outer mitochondrial membrane 22)
- USP8 (ubiquitin specific peptidase 8)
- GP9 (glycoprotein IX platelet)
- NUDT2 (nudix hydrolase 2)
- CCNP (cyclin P)
- ZC4H2 (zinc finger C4H2-type containing)
- CEPT1 (choline/ethanolamine phosphotransferase 1)
- AQP5 (aquaporin 5)
- HCAR3 (hydroxycarboxylic acid receptor 3)
- CRYAB (crystallin alpha B)
- PGLYRP1 (peptidoglycan recognition protein 1)
- TECR (trans-2,3-enoyl-CoA reductase)
- ABCB7 (ATP binding cassette subfamily B member 7)
- CIDEB (cell death inducing DFFA like effector b)
- APLP1 (amyloid beta precursor like protein 1)
- PUDP (pseudouridine 5'-phosphatase)
- FOXL2 (forkhead box L2)
- SERPINB8 (serpin family B member 8)
- MICU2 (mitochondrial calcium uptake 2)
- PDGFA (platelet derived growth factor subunit A)
- SUPT5H (SPT5 homolog, DSIF elongation factor subunit)
- LRRC42 (leucine rich repeat containing 42)
- SYNDIG1 (synapse differentiation inducing 1)
- SOX9 (SRY-box transcription factor 9)
- GPR88 (G protein-coupled receptor 88)
- MYBPC1 (myosin binding protein C1)
- ERMAP (erythroblast membrane associated protein (Scianna blood group))
- BMAL2 (basic helix-loop-helix ARNT like 2)
- PAX1 (paired box 1)
- GATA4 (GATA binding protein 4)
- AZU1 (azurocidin 1)
- GDPD2 (glycerophosphodiester phosphodiesterase domain containing 2)
- TOMM34 (translocase of outer mitochondrial membrane 34)

Decreased expression (157):
IARS2 DHRS7 GNAS PKIG RHEB MAPK13 ACAA1 NRIP1 ST6GALNAC2 NVL MARK1 TBX2 ERBB2 TXNDC9 GSTM2 FHL2 CSRNP3 ERVMER34-1 CSAD PSMA6 CHIC2 CEP112 DOCK1 MYH7B ACVR2A
BEAN1 TNS3 PCP4 EPYC FGF20 CACNB3 WDR26 SLC34A2 CEP162 CHPF2 MTX2 TRIM45 RNF43 ACSL5 MKS1 ACP2 FGF3 ST8SIA1 SOX11 CHRNA5 SPATA17 PCDHB6 TSGA10 GFOD1 NLRP4
CDC42EP3 CEP135 CCR3 BRAF SEMA4C RBMS1 PCDHB8 CCL11 WDR33 GLT8D2 FBXL7 ZNF514 SUOX WDR19 TAS2R10 GREM2 ZNF239 BCHE ASPSCR1 PPM1E CCDC169-SOHLH2 MOXD1 TMEM158 PPP1R3C NFKBIA
RIBC2 ZSCAN9 PPP2R5E SLC6A16 TENT4A PRND TUBA1C PPEF1 ZNF493 PANX1 UBQLN3 CKAP4 ORC3 KCNS3 ADIPOR1 ZKSCAN7 CRABP2 LECT2 ST14 SMUG1 PON3 LOC124908558 AFAP1 ATP9A ZNF660-ZNF197
H2BC21 ERO1A ATP5F1E CSRNP2 CTAG2 KIF13A TENM3 CIAO1 CHCHD2 HSPA12A CYP27A1 ZNF212 SERPINF2 COX6A1 CUEDC1 RAB5IF LOC100533997 COX5B ZNF304 ZNF721 ABCD2 ZNF783 EIF3CL TRIM24 LMO1
ACSBG2 SLIT2 PHOX2B PCDHB3 TUBA1B NKIRAS2 EFHC1 RNF139 FBP1 SAGE1 HAO2 NUAK2 SEMA3C ADGRG2 SLC4A2 CNTRL CTNNA2 BAZ2B EXPH5 SSX4B ACOX2 SLC13A3 THBS3 CPB2 ATF5
HSD17B6 ZFP69B DAZL SETD6 CINP SAXO6 CANT1

Set: CRCGN008_HEPG2_24H:E07
tin (ii) chloride 39.6 um perturbation at 24 h in HEPG2 (Carcinogenome)
